Organism: Mus musculus
Source: Enrichr library SysMyo Muscle Gene Sets
Set type: genes differentially expressed in disease samples or models against controls
Resource: http://sys-myo.rhcloud.com/

Down-regulated or lower (49):
A430046D13Rik, Abhd6, Adi1, Amy1, Ank, Ankrd33b, Aqp4, Arhgap20, Asb4, B3galt1, BC052040, Bola3, Ca11, Ccdc146, Dhdh, Dnajc27, E230013L22Rik, Eloc, Ggnbp1, Il12a, Kcmf1, Klhdc1, Magix, Maob, Megf11,
Mllt3, Nqo1, Otub2, Paip2b, Pgcka1, Pkia, Prkab2, Rbx1, Rcan2, Slc15a5, Slc9a2, Sms, Sorl1, Spinkl, Stk40, Tecta, Thap12, Tmcc2, Tmem65, Vps37a, Vwa3b, Wfikkn2, Wwp1, Zbtb47

Gene set: MGS1366 Murine male age12wk tib anterior day7 post glycerol injection v day0 GSE45577
Study: GSE45577
